# Mir-219 Cooperates Mir-338 Myelin GSE80439 1

Organism: Mus musculus
Source: Enrichr library RNAseq Automatic GEO Signatures Mouse
Set type: genes differentially expressed between conditions of a GEO RNA-seq study

Up-regulated or higher (250):
Fam107a, Hspb1, Hoxa7, Ssc5d, Lgals3bp, Elovl7, Creb3l1, Rcan2, Vstm4, Parp12, Hif3a, Gria1, Ttyh3, Igfbp4, Lamp5, Ddx60, Myo10, Sh3pxd2a, Slc13a5, Padi2, P4ha2, Aox3, Atp1b2, Sesn1, Lrig1,
Mt1, Col26a1, Greb1, Hopx, Fgf3, Rgma, Klhl13, Adgrv1, Unc13c, Ifit3, Prodh, Adam11, Dclk1, Zic2, Slc15a2, Zbtb16, Six3, Tssc4, Id4, Htra1, Clec3b, Sphk1, GM10801, Aldh2, Gpld1,
Slc25a18, Anxa3, Ntrk3, Dkk3, Grk3, Gpc3, Dgat2, Vnn1, B4galt1, Ntrk2, Pitpnm2, Prnp, Atp13a5, Rph3a, Plac9, Gli1, Eya2, Pdgfd, S100a11, Lfng, Hepacam, Timp2, Htra3, Zfp781b, Sox9,
Daam2, Itih3, Synpr, Irf7, Lamb2, Pamr1, Ppp1r13b, Ada, Smpdl3a, Emb, Arhgef19, Slc1a3, Jund, Ezr, Zic1, Cd164, Itm2b, Atp13a4, Nr3c2, Tmem98, Gypc, Irf2bp2, Ifit3b, Sfxn5, Itm2c,
Aldoc, Slc38a1, Pcx, Notch2, Septin6, Col9a2, Ppfia3, Itgb4, Myh4, Fat4, Efemp1, Thsd4, Cbs, Camk2g, Wnt7b, Bmp6, Ogn, Tmem47, Maf, Ranbp3l, Adamts1, Igdcc4, Ndrg2, Lmo4, Slc41a1,
Fzd1, Bhlhe40, Sh3pxd2b, Rsad2, Adgrg6, Nwd1, Mapk4, Lix1, Igfbp2, Cd55, Tgfbr3, Rora, Ank2, Acot11, Ppp1r1a, Prokr2, Ecrg4, Oasl2, Dynlt3, Fancc, Mdfi, Foxc2, Tpcn1, Fkbp10, F3,
Ednrb, Fgfr1, Fras1, Nkx6-1, Kcnn2, Fxyd5, Laptm4a, Efhd1, Kcnt1, Slc6a6, GM10800, Gfra2, Tsc22d3, Cdc42ep4, Idh2, Gdf10, Scg3, Mtss2, Gbp10, Chl1, Lcat, Mmp14, Gatm, Crim1, Pipox,
Tor3a, Wwc1, Bhlhe41, Gbp2, Sparcl1, Lrrc8a, Klf15, Tob2, Klf9, Itpkb, Aifm3, Fbln1, Slc14a1, Ggact, Tspan13, Ccn3, Zic4, Sult1a1, Rbm20, Anxa2, Per2, Tapbp, Stac2, Gm12960, Mras,
Sema3b, Ckb, Nkain4, Foxc1, Pltp, Nr2f1, Mrgprf, Gja1, Fxyd1, Cotl1, Nbl1, Pbx1, Ifi44, Mlc1, Mt3, Thrsp, Pard6g, S1pr3, Nnat, Rbp1, Pvalb, Slc22a4, Arhgef4, Lrrc49, Celsr2,
S1pr1, Prdm6, Pdlim4, Fundc2, Plagl1, Fgf2, Ltbp3, Fcgrt, Ring1, Fam20a, Fhdc1, Kremen1, Ifitm3, Slc16a11, Cd248, Ppic, Itgbl1, Cxcl10, Ephb4, Aif1l, Cmbl, Nfia, Pcdhga8, Fgfr3, Tcim

Down-regulated or lower (250):
5031439G07Rik Aacs Aatk Abca2 Abhd17b Abtb2 AC109138.1 Acot7 Adamts4 Adap1 Ado Anks1b Ano4 Apbb1 Aplp1 Arhgap23 Arhgef10 Arhgef2 Arhgef28 Atp10b Atp8a1 Atrn B3gat1 B3gnt9 Bace1
Bcan Bcas1 Cacnb4 Cadm4 Capn5 Carns1 Casr Cbln2 Cdk18 Cercam Cers2 Cilk1 Cldn11 Cldn14 Clgn Cnksr3 Coro2b Cpm Cpox Cyp51 Dbndd2 Dennd11 Desi1 Dhcr24 Dip2a
Dnaaf9 Dock10 Dock9 Edil3 Eeig1 Efnb3 Elavl3 Elfn2 Elovl1 Endod1 Enpp2 Enpp6 Epb41l2 Epb41l3 Ephb1 Erbb3 Ermn Etnk2 Evi5l Fa2h Fam131b Fam168a Fbxo32 Fdps Frmd5
Fyn Gal3st1 Gas7 Gipc1 Gjb1 Gltp Gng7 Gnptab Golga7 Gpr17 Gpr37 Gpr62 Gria2 Gsn Gucy1a1 Hip1r Il1rap Inava Jakmip3 Jam3 Josd2 Kank1 Kazn Klhl2 Kndc1
Ldlrap1 Lgi3 Limch1 Lims2 Lrrn1 Lss Mal Map1a Map1b Map6d1 Map7 Marchf8 Mcam Mfsd2a Micall1 Mobp Mog Msmo1 Mag Mtcl2 Mvd Myo1d Myrf Nacad Neu4
Nfasc Nipa1 Nipal4 Nkain2 Nkx2-2 Nkx6-2 Cnp Olig1 Omg Onecut2 Otud7b Pacs2 Parvb Pcdh9 Pcyt2 Pde4b Peli1 Phactr3 Phldb1 Pik3r3 Pak1 Plekha1 Plekhb1 Plekhh1 Pllp
Plp1 Plxnb3 Ppp2r2c Mbp Prkcq Prkcz Prr18 Prr5l Ptprd Ptpre Ptpro Rab33a Rap1a Rap1gap Rap1gds1 Rap2a Rasal1 Rasgef1b Rcbtb1 Rffl Rnd2 Rnf112 Rras2 Rtn4 Rubcn
S1pr5 Sbf1 Scamp5 Sccpdh Scn8a Sec14l5 Secisbp2l Sema5a Sema6a Septin5 Serinc5 Sh3bp4 Sh3gl3 Shisal1 Sirt2 Slain1 Slc22a23 Slc29a3 Slc44a1 Slc48a1 Slc5a7 Smad7 Smim13 Snx22 Snx30
Sox10 Sox8 Sp7 Specc1 Spns2 Srcin1 St18 St6galnac3 Stmn4 Strn Sv2a Taldo1 Tbc1d14 Tgfa Tlcd3a Tmcc2 Tmeff1 Tmem108 Tmem125 Tmem132b Tmem151a Tmem178b Tmem278 Tmod1 Tppp
Trak2 Trf Trim13 Trim36 Trp53inp2 Tspan15 Tspan2 Tspan9 Ttll7 Ttyh2 Tuba1a Tubb4a Tyro3 Ugt8a Unc5b Vxn Wscd1 Ypel2 Ywhaq Zdhhc14 Zdhhc9 Zfp101 Zfp365 Zfp488 Zfp579

Study: GSE80439
